# Lactobacillus plantarum (299v A- nonadherent mutant)_human_colonic intestinal explant tissue_GDS4548_microbe:201

Organism: Homo sapiens
Source: Enrichr library Microbe Perturbations from GEO
Set type: genes differentially expressed after infection
Resource: http://www.ncbi.nlm.nih.gov/geo/

Up-regulated or higher (222):
ZNF217, MIR1244-3, COX6B1, C6orf141, DKFZP761C1711, CXADR, ZC3H12A, KIR2DL1, TOMM7, SERINC5, ATP5IF1, CDC25A, PTTG1, SNRPG, FZD5, NET1, ADAMTS9-AS2, FOXF1, RPS6, FAM110C, PDLIM1, TNP2, NFKBIA, OLFM4, EPCAM,
CA4, ITGA6, ANKRD7, RPS26, KLF5, SDC4, EPS8, RPS3, KLHL3, ELF3, LBR, GMNN, AGL, TOB1, LINC01118, RPL8, BCL3, FRAT2, UGT2B17, RPSA, NDUFB2, ST6GALNAC1, RHCG, TAF1D, RPL38,
FABP5, RNASEK, GPR15LG, ADH1C, SNHG8, TRPC5, MCHR2, RPL18, CDR2, SOX9, COX5B, MRPS35, COX5A, LIMA1, VAMP8, ACADVL, NIPSNAP2, TFF3, LOC101928304, MT1F, DSP, ZNF890P, EPS8L3, MT1H, SCML2,
DUOXA1, WWTR1-AS1, COX7A2, GPRC5A, VPS9D1-AS1, IRF2BPL, CHCHD3, RPS13, MKNK2, HNRNPH1, RPS19, RPS21, ECH1, AGR2, ATP5MJ, TOX3, CCDC74A, C15orf62, COX7C, MTNR1A, RHPN2, ZWINT, ATP5F1E, CDH17, ALDH2,
FBL, CKS2, GADD45A, REXO1L1P, INSIG1, RABGGTB, ATP5ME, UQCRB, UQCRQ, MIF, S100A14, LOC100288099, NDUFB1, SLC35A1, KRT5, TST, MT1E, TMOD4, GUCA2B, PRR15L, BCL10, DBPHT2, NRARP, TSPAN13, RNF149,
PTMA, OVOL1, DMBT1, RPL27, SDHA, SNHG5, RPL36, CUTA, MSMO1, SLC25A6, MYB, MT1X, PABPC3, BZW2, GGCT, THAP9-AS1, HMGCR, AREG, CDKN1B, PRDX5, C15orf32, CLCA1, TUFT1, SNORA71B, UQCR11,
MELK, MMP12, GPX2, FCGBP, YWHAG, RIBC2, DDC, RAB11FIP1, ELOA3P, RPL22, TMSB10, ATP5MK, FSCB, TENT4B, NIPSNAP3A, SLC30A10, EFNB2, PPTC7, ID2B, FDFT1, NDUFS2, MT1HL1, STRAP, HILPDA, MT2A,
ADAM29, RNF128, GPR52, MXD3, SCP2, LOC652276, RPL39, TUBB4B, MYO5C, ZFAND2A, SLTM, TIPARP, LASP1, TSPAN8, PHF13, LOC100287349, ARF6, NME1-NME2, NDUFB6, SLC20A1, SNORD116@, H4C3, HEBP1, MAP2K3, LOC100505498,
ATP1B1, TMA7, ARL6IP5, GUCA2A, SLC12A2, ZFP36, CLRN3, STARD7, TBCA, NDUFB3, COXFA4L3, PCK1, RPL35, SLC26A3, FAM3D, NDUFS5, LZTS2, PFN1, NDUFA1, TICAM1, PTMAP5, ACSS2

Down-regulated or lower (378):
TMEM9B ITGA2 HLA-F LAMC2 GPR171 PTGS2 IL6 DPM1 ADM TNFAIP8 IGKC PALM2AKAP2 ACTG1 VDAC2 DDX5 ZHX2 ENPP2 IGFBP7 HLA-B INKA2-AS1 VIM NINJ1 SSR2 STC1 C20orf202
CA1 MLKL CYAT1 FTH1 VIP BTAF1 IGHA1 TRIM55 CXCL8 C7 FTH1P5 UGP2 PRDX1 LONP1 RPS4X CA2 ARF4 MMP10 GCNT3 IFI16 PARP14 IFI27 ZNF835 TAP1 SEMA4B
RPL23 CFAP92 LOC100505937 TUBA1C SLC7A5 CXCR4 PODXL MIR22HG ISG20 TRIM22 UAP1 SELE KIT STX18-AS1 CREM BCAS2 REDIC1 CD55 SRSF5 MMADHC HYOU1 APOLD1 HLA-A TXNDC5 LMOD3
PTPRC GBP1 NABP1 MT-CO1 CEBPD CYTIP MIS12 RGPD8 SLC3A2 ARFGAP3 ARL8B LUM XPOT ANKRD22 DCN NLRC5 PIGA MORF4L1 LOC100289049 FRMPD4 ZNF721 KLRB1 TTC39C PDCD10 PITPNB
IARS1 TIFA DGCR7 BACH1 XCL1 B2M HIF1A FN3KRP NDUFV2 EMP1 FHL2 SARS2 CAP1 PDIA6 IGHG2 CFHR1 DUSP5 VMP1 COL3A1 MT-ND4 LOC101927746 MUC13 CFD MSN TAF7
MT-CO2 MATN2 GPR183 ADAMDEC1 HBB TIMP1 TNFAIP3 SRP19 PABPC4 SGK1 EEF2 IGLC7 BNIP3 NR3C1 SERPINB1 MTHFD2 ADAR RPLP0 DNAJB11 KLK2 HSP90AB1 IGLL3P MIR155HG EIF4H GNG11
LGMN XCL2 NR4A2 MT-ND2 CXCL9 HSPB1 ERO1A CX3CL1 MMP1 GLRA2 HSPA1B SACS-AS1 CASP5 RGS2 EEF1B2 CXCL11 PFKFB3 PGK1 CCNH TXNRD1 KRTAP8-1 PSMA1 IL1B FOS RPS2
ANXA3 SLC12A7 GRM7 CXCL3 NOS2 RAI14 IL7R VCY TMBIM4 RND1 ZNF267 SDCBP BDKRB1 LOC652493 CMPK2 NNMT LOC100289333 WARS1 IL13RA2 MAP2K1 VESTAR UTS2R IGK ACTR3 TNFAIP6
DCAF6 LDHA LHFPL3-AS2 LIF IGKV1OR2-108 H3-3B IFNG LAP3 HLA-G P2RY14 GBE1 AQP8 CCL2 PAM UBE2L6 PSMB9 RSAD2 RPL36AL DNAJB9 GBP2 PLAU ADORA2A-AS1 RAN CLCA4 PSMA6
RFTN1 TRIM15 HNRNPK UBD PRNP PSMC6 TMBIM1 S100A16 SRGN ADRA1B PDE4B SPARC IGFBP3 PGAM1 RBM4 PLAC8 GATAD1 S1PR1 C3 CAPN2 RPL9 EIF5 SNX9 SMDT1 PLPP3
CFH EIF4A1 HCLS1 GZMB COL4A1 GREM1 MANF MCUB TMEM158 BATF2 SRSF7 ITGAV ANXA1 GNAS IDO1 CTSL JCHAIN C1S SELENOK STOM HERPUD1 PTGES3 PANX1 PLAT RPS20
LOC730961 CXCL10 FSTL1 PTX3 SLC4A8 KHNYN FAM161B AARS1 RPS3A FN1 HSPA6 BTG1 ALOX12P2 COL1A2 BNIP3L LOC100128176 MAN1B1-DT DCLRE1A CAPN8 LOC646241 STAT1 EIF1 CXCL1 RSL24D1 HLA-E
BZW1 FDCSP ETS1 PCBP1 SELENOS HK1 DHX15 MYC F12 OAZ1 RPL11 C17orf58 BCORP1 TM4SF1 CLVS2 LITAF A2M PIGG PNRC1 SDCBP2 RPL19 MGAT4EP RIPK2 NHEG1 JOSD1
EIF2S2 GSTO1 HSP90AA1 NCOA7 MIPOL1 RND3 DDX21 TVP23B CCDC70 GJA1 EIF4A3 NAALADL2 NAMPT SLC25A3 HLA-C GBP3 IFI27L2 PNP ZNF264 SPARCL1 CEACAM1 SPCS2P4 MT-CO3 CD69 CLIC1
BIRC2 MT-ND3 ATP13A3 TSSK2 ANKH MIR21 LOC388942 PPA1 ANXA5 DKFZp434L192 GNL3 OSTC HNRNPL ARPC1B LOC100288985 MAPK6 MMP3 MXRA5 LINC00951 CD83 COL6A3 ARCN1 SERINC1 TUBB6 RCAN1
SLC6A14 G0S2 DHRS9

Study: GDS4548
